Gene set: BRD-K54233340_-666_MCF7_6.0_h_10.0_um
Species: Homo sapiens
Database: Harmonizome dataset LINCS L1000 CMAP Signatures of Differentially Expressed Genes for Small Molecules
Set type: small molecule perturbation
Association: gene-small molecule associations by differential expression of gene following small molecule perturbation
Measurement: gene expression by L1000 assay

Increased expression (152):
OLFM4, ALDH1A3, CD59, CILP, STK17B, CSTA, H2BC5, C3, FOLR1, CD24, LGALS3BP, F11R, NPTX2, VAMP3, RBP1, THBS4, SCG2, IGFBP7, SPON1, APLP2, CPVL, LDLR, SELENOP, SH3BGR, UFM1,
GABARAPL1, PLA2G2A, TCN1, H2BC12, MMP9, TMT1A, AQP9, RRAD, FOSL1, MLF1, XPNPEP1, APOA1, CGRRF1, CXCL8, MDK, MIR22HG, HMGCS1, ATF3, H2BC8, AP2B1, H1-2, FABP5, PON3, DDIT4, FN1,
HP, THBS2, INSIG1, BEX4, MALL, SFN, COQ8A, COMP, SERPINF1, KLHL2, BMAL2, A2M, G0S2, CHRNA3, RBP4, FUCA1, MT1M, ASGR2, GSTA1, KHDC4, RIOK3, CLC, TXNL4B, GLUL, GPX3,
CCL19, CETN2, TMEM45A, CDKN1A, PDK4, TTR, RNASE1, ADD3, RGCC, TGFBR2, TPD52, 1060P11.3, MICAL2, CLIC4, HSD11B1, RCAN1, ANO10, FGFR3, TIMP3, BTG3, DEFA4, APOD, PCSK6, APOA2, STX1A,
IER3, THBS1, SESN1, SST, H2AC6, TXNIP, SERPINI1, GUK1, APLP1, IL1R2, APOB, H2BC12L, IDS, GADD45A, CRIP2, SERPINA1, LTF, PTP4A2, PELI1, ALDH2, CFH, TIMP1, TSPAN13, CD163, SDC2,
GSN, EMP1, PLAUR, AP3S1, EPCAM, S100A2, STS, CHI3L1, SCG5, LAPTM4B, MAFB, SNX3, CST3, ARPP19, PRKAR2B, SPINK2, LPIN1, SEPTIN11, DLK1, TGFBI, FAM171A1, CPQ, SAT1, LRRC15, H2BC21,
F2RL1, AREG

Decreased expression (86):
- ABCG1 (ATP binding cassette subfamily G member 1)
- APEX1 (apurinic/apyrimidinic endodeoxyribonuclease 1)
- APPBP2 (amyloid beta precursor protein binding protein 2)
- ARHGEF2 (Rho/Rac guanine nucleotide exchange factor 2)
- ARID5B (AT-rich interaction domain 5B)
- ASXL2 (ASXL transcriptional regulator 2)
- ATAD2 (ATPase family AAA domain containing 2)
- AURKB (aurora kinase B)
- AXIN1 (axin 1)
- BAZ1A (bromodomain adjacent to zinc finger domain 1A)
- BCL2 (BCL2 apoptosis regulator)
- BUB1B (BUB1 mitotic checkpoint serine/threonine kinase B)
- CBR3 (carbonyl reductase 3)
- CCNA2 (cyclin A2)
- CCNF (cyclin F)
- CD44 (CD44 molecule (IN blood group))
- CEBPA (CCAAT enhancer binding protein alpha)
- CHL1 (cell adhesion molecule L1 like)
- COL3A1 (collagen type III alpha 1 chain)
- CRIM1 (cysteine rich transmembrane BMP regulator 1)
- DNAJB1 (DnaJ heat shock protein family (Hsp40) member B1)
- GINS1 (GINS complex subunit 1)
- GRWD1 (glutamate rich WD repeat containing 1)
- H2AX (H2A.X variant histone)
- HOXC10 (homeobox C10)
- IGF1R (insulin like growth factor 1 receptor)
- JADE2 (jade family PHD finger 2)
- KANK1 (KN motif and ankyrin repeat domains 1)
- KIAA0485
- KIF2C (kinesin family member 2C)
- KLHL9 (kelch like family member 9)
- KMT5B (lysine methyltransferase 5B)
- LAT2 (linker for activation of T cells family member 2)
- LPAR2 (lysophosphatidic acid receptor 2)
- MCM10 (minichromosome maintenance 10 replication initiation factor)
- MED13 (mediator complex subunit 13)
- MEGF9 (multiple EGF like domains 9)
- MID1IP1 (MID1 interacting protein 1)
- MMP12 (matrix metallopeptidase 12)
- MRPL57 (mitochondrial ribosomal protein L57)
- MRPS31 (mitochondrial ribosomal protein S31)
- MYB (MYB proto-oncogene, transcription factor)
- NAV2 (neuron navigator 2)
- NEBL (nebulette)
- NOC3L (NOC3 like DNA replication regulator)
- NOTCH1 (notch receptor 1)
- NPY1R (neuropeptide Y receptor Y1)
- NRCAM (neuronal cell adhesion molecule)
- OLIG2 (oligodendrocyte transcription factor 2)
- OPN3 (opsin 3)
- OXTR (oxytocin receptor)
- PATZ1 (POZ/BTB and AT hook containing zinc finger 1)
- PDZRN3 (PDZ domain containing ring finger 3)
- PFKP (phosphofructokinase, platelet)
- POLG2 (DNA polymerase gamma 2, accessory subunit)
- PRKCD (protein kinase C delta)
- PSRC1 (proline and serine rich coiled-coil 1)
- RPP38 (ribonuclease P/MRP subunit p38)
- RRS1 (regulator of ribosome synthesis 1)
- SLC24A3 (solute carrier family 24 member 3)
- SLC38A1 (solute carrier family 38 member 1)
- SLC6A14 (solute carrier family 6 member 14)
- SLC7A1 (solute carrier family 7 member 1)
- SMAD3 (SMAD family member 3)
- SPDEF (SAM pointed domain containing ETS transcription factor)
- SULF1 (sulfatase 1)
- SUZ12 (SUZ12 polycomb repressive complex 2 subunit)
- TACC2 (transforming acidic coiled-coil containing protein 2)
- TBC1D31 (TBC1 domain family member 31)
- TBX2 (T-box transcription factor 2)
- TFAP2C (transcription factor AP-2 gamma)
- TGFBR3 (transforming growth factor beta receptor 3)
- TGIF1 (TGFB induced factor homeobox 1)
- TIMM9 (translocase of inner mitochondrial membrane 9)
- TLCD3A (TLC domain containing 3A)
- TNFRSF1A (TNF receptor superfamily member 1A)
- TRIM33 (tripartite motif containing 33)
- TRIP6 (thyroid hormone receptor interactor 6)
- TRPS1 (transcriptional repressor GATA binding 1)
- TSEN2 (tRNA splicing endonuclease subunit 2)
- WNT5A (Wnt family member 5A)
- WSB1 (WD repeat and SOCS box containing 1)
- ZHX2 (zinc fingers and homeoboxes 2)
- ZMYM2 (zinc finger MYM-type containing 2)
- ZNF146 (zinc finger protein 146)
- ZNF652 (zinc finger protein 652)
